Organism: Chlorocebus sabaeus
Source: BioGRID ORCS
Library: CRISPRn Targeted Library (Flynn, 2021) (CRISPRn, knockout, Cas9)
Format: Pool, positive and negative selection
Genes scored: 890
Analysis: Delta Z scores
Hit criterion: Score.1 (Z-score) < 0.0 AND Score.2 (FDR) <= 0.001 OR Score.1 (Z-score) > 0.0 AND Score.2 (FDR) <= 0.001
Study: Flynn RA (2021), PMID 33743211

Hits (371):
DPP4, CTSL, WDR81, ABCB7, BLOC1S1, AIP, PRNP, BCLAF3, COX8C, ATPAF1, HMGCS2, LOC103222956, STAR, SIRT1, GCDH, DELE1, DMAC1, NDUFA5, WARS2, RBFA, ATP7B, ANK2, PIGBOS1, VDAC2, AGXT2,
RPUSD4, TMPRSS2, NDUFS8, OGDHL, COX7A2, SLC25A53, ACSM2A, HRK, SPNS1, UQCC3, ATF2, TOMM6, ARMCX1, ME3, PRKN, NUDT9, REEP1, PRODH2, PLN, DDIT4, TOMM5, CSKMT, KARS1, CRAT, BCL2L10,
SRC, FASTKD2, SMIM20, SHC1, STMP1, PDK4, MIEF2, SLC25A16, PLA2G6, CAVIN1, MRPL58, COX6B1, MTARC1, NDUFB8, ANTKMT, TIMM29, MAOA, ABCG2, HADH, GIMAP8, ATP5MGL, FASTK, SUCLG2, ATP5MF, FKBP8,
MRPL52, RHBDD1, TACO1, TMEM126B, PAK5, CISD3, GHITM, MRPS35, TIMM21, MRPL3, COX20, MRPL4, 103235909, MMAA, USP30, MTFR2, IFI27L2, FAM73A, NUDT1, SFXN5, NDUFB7, TOP1MT, CABIN1, METTL20, MRPL53,
UQCRFS1, GOT2, CEBPZOS, MRPL2, CYP24A1, ACSF2, TOMM40L, TIMM9, COA1, BCL2L11, TRMT5, RMDN3, ATP5F1A, LETMD1, EXOG, YME1L1, ATP5F1C, MTX3, ROMO1, SLC25A36, RNASET2, TXN2, ATP5ME, UQCRC1, MRPS7,
NDUFA12, RXRA, PTCD3, CYP27A1, MRPL11, ACSL1, TRIAP1, GPS2, PARL, 103237701, UNG, TIMM17A, SLC25A45, PI4KB, COX15, AGTPBP1, COX7A1, IARS2, DARS2, TIMM10, MRPL12, TMLHE, ASAH2, DUSP21, COX19,
LETM2, ATP5MC1, C1QBP, ATPAF2, REXO2, PYCR1, COX4I1, CLYBL, MRPL13, ALDH18A1, AKAP1, SLC25A12, UCP3, MRPS14, ACSM5, DHX30, DNAJA3, POLRMT, MALSU1, TIMM44, MRPS11, ATP5F1E, POLG2, COX6C, MRPS23,
ND6, RNF5, MRPL41, COX16, PTPMT1, COQ3, FEN1, TOMM22, MTERFD2, SLC25A29, SAMM50, PPP1CC, MRPS34, PNPLA4, 103236701, TIMM50, NDUFA10, VRK2, ISCU, MRPS9, OXSM, VAT1, ARG2, CLPX, SIAH3,
SSBP1, SURF1, GFM1, NDUFV2, ATP5MC2, TRUB2, MRPL32, ATP5PB, UQCRH, TUFM, STOML2, TARS2, COQ5, ATAD3A, MRPS26, CASQ1, AARS2, DBT, CPS1, COX10, MRRF, MRPL35, ND3, ABL1, TEFM,
OGT, MRPL23, FASTKD5, RNASEL, PDP1, DHFR2, HIRA, SARS2, TRMT10C, NARS2, FATE1, MRPS21, DEGS1, MRPL10, BCS1L, ARMCX3, MCAT, TRMT61B, MRPS12, TOMM70A, PDPR, MRPS6, BCL2L1, PARS2, NDUFAF7,
103228792, MRPS24, MTERFD1, HSPD1, MRPL38, MID1, TOMM70, PAM16, TOMM34, SLC25A43, GFER, MSRB3, RNY3, MRPS22, MRPS18A, FASTKD1, UQCC1, PNPT1, ACE2, TRAP1, MICOS10, TSFM, NGRN, TRAK1, STK11,
MYCBP, CMC4, TRIM39, ACAA2, ARL2, ACSL3, TFB1M, URI1, MRPS18B, MRPS18C, DNAJA1, DLD, KGD4, SUCLA2, HES1, MRPL33, MGST1, MRPS5, MRPL55, AURKAIP1, RUMY1, CASP8AP2, RNY1, DYNLL1, USP15,
MIGA1, WBSCR16, TAMM41, SUCLG1, SDHAF2, BRIP1, MRPL16, SLC25A1, MRPS33, RCC1L, NDUFA9, CYCS, SLC25A23, MRPS15, GFM2, YRDC, AFG3L2, PFDN2, TFAM, PFDN4, MRPS25, MRPL27, SOD1, PTCD1, COA6,
EARS2, SLC25A19, CARS2, HARS2, COQ2, NFU1, MRPS27, XRCC3, HSPE1, PET112, DHODH, TRNT1, IBA57, COQ4, NSUN4, HSD17B10, NOD2, SECISBP2, WDR26, MRPL34, MRPL17, MRPL43, RPS3, MRPL15, MRPL47,
TMX2, MRPL40, UBA1, SLC25A26, LARS2, SDHD, MRPL57, YARS2, TOMM20, OPA1, SDHA, DLST, MFN2, DHFR, TRAF3, AK6, PARG, MRPL51, RPS6KB1, SDHB, AFG2A

Screen: Increased/decreased resistance to virus in Vero-E6|VERO C1008, Virus: MERS-CoV T1015N
A custom mitochondrial mini-pool library was used that targeted 810 mitochondrial proteins to screen for the functional impact of factors that likely associate with SARS-CoV-2 RNA. The viral screen identified genes that confer resistance (pro-viral) or sensitization (anti-viral) when targeted by sgRNAs. These are indicated by a positive Z-score for enrichment (pro-viral genes knocked out) or depletion (anti-viral genes knocked out), respectively, with a conservative significance threshold of  FDR =< 0.001.
Cells: Vero-E6|VERO C1008 (African green monkey kidney cell line)
Setup: Virus Exposure, 7 Days, Virus: MERS-CoV T1015N
Phenotype: response to virus
